Organism: Homo sapiens
Source: Enrichr library LINCS L1000 Chem Pert
Set type: genes differentially expressed after treatment with a drug or compound
Resource: https://clue.io/

Up-regulated or higher (56):
- EPOR (erythropoietin receptor)
- PKP3 (plakophilin 3)
- TMEM258 (transmembrane protein 258)
- GUF1 (GTP binding elongation factor GUF1)
- CCL18 (C-C motif chemokine ligand 18)
- RFC2 (replication factor C subunit 2)
- REG1CP (regenerating family member 1 gamma, pseudogene)
- ADH5 (alcohol dehydrogenase 5 (class III), chi polypeptide)
- IGHM (immunoglobulin heavy constant mu)
- POLE2 (DNA polymerase epsilon 2, accessory subunit)
- MBNL2 (muscleblind like splicing regulator 2)
- ALDH18A1 (aldehyde dehydrogenase 18 family member A1)
- JUN (Jun proto-oncogene, AP-1 transcription factor subunit)
- COL4A3 (collagen type IV alpha 3 chain)
- KIF18B (kinesin family member 18B)
- GNAS (GNAS complex locus)
- TMEM109 (transmembrane protein 109)
- HSP90B1 (heat shock protein 90 beta family member 1)
- ANK1 (ankyrin 1)
- ZNF586 (zinc finger protein 586)
- FOXC2 (forkhead box C2)
- HMBS (hydroxymethylbilane synthase)
- ABCG1 (ATP binding cassette subfamily G member 1)
- HNRNPA3 (heterogeneous nuclear ribonucleoprotein A3)
- ERLIN1 (ER lipid raft associated 1)
- CYSLTR2 (cysteinyl leukotriene receptor 2)
- MELK (maternal embryonic leucine zipper kinase)
- GRID2 (glutamate ionotropic receptor delta type subunit 2)
- HSPH1 (heat shock protein family H (Hsp110) member 1)
- CDHR1 (cadherin related family member 1)
- APC (APC regulator of Wnt signaling pathway)
- PTPN22 (protein tyrosine phosphatase non-receptor type 22)
- B9D2 (B9 domain containing 2)
- NPM3 (nucleophosmin/nucleoplasmin 3)
- PLK1 (polo like kinase 1)
- CIZ1 (CDKN1A interacting zinc finger protein 1)
- BMP8B (bone morphogenetic protein 8b)
- IFT81 (intraflagellar transport 81)
- CCL25 (C-C motif chemokine ligand 25)
- NR3C1 (nuclear receptor subfamily 3 group C member 1)
- PTK2B (protein tyrosine kinase 2 beta)
- CMAS (cytidine monophosphate N-acetylneuraminic acid synthetase)
- ALDOB (aldolase, fructose-bisphosphate B)
- ATG3 (autophagy related 3)
- FASTKD1 (FASTK mitochondrial RNA regulator 1)
- SLC27A3 (solute carrier family 27 member 3)
- CD36 (CD36 molecule (CD36 blood group))
- DICER1 (dicer 1, ribonuclease III)
- AK2 (adenylate kinase 2)
- DHX38 (DEAH-box helicase 38)
- NAXD (NAD(P)HX dehydratase)
- INF2 (inverted formin 2)
- ABCA5 (ATP binding cassette subfamily A member 5)
- NPM1 (nucleophosmin 1)
- CLTB (clathrin light chain B)
- AMACR (alpha-methylacyl-CoA racemase)

Down-regulated or lower (39):
- ACO2 (aconitase 2)
- AK2 (adenylate kinase 2)
- ALDH9A1 (aldehyde dehydrogenase 9 family member A1)
- ALDOA (aldolase, fructose-bisphosphate A)
- ARHGAP28 (Rho GTPase activating protein 28)
- ATF4 (activating transcription factor 4)
- ATF7IP (activating transcription factor 7 interacting protein)
- ATP6V0C (ATPase H+ transporting V0 subunit c)
- ATP6V0E1 (ATPase H+ transporting V0 subunit e1)
- CACNA1I (calcium voltage-gated channel subunit alpha1 I)
- CDK10 (cyclin dependent kinase 10)
- CHD3 (chromodomain helicase DNA binding protein 3)
- CLEC1B (C-type lectin domain family 1 member B)
- COX7C (cytochrome c oxidase subunit 7C)
- CXCR5 (C-X-C motif chemokine receptor 5)
- DLGAP1 (DLG associated protein 1)
- DNAJA2 (DnaJ heat shock protein family (Hsp40) member A2)
- DSP (desmoplakin)
- DUT (deoxyuridine triphosphatase)
- ECEL1 (endothelin converting enzyme like 1)
- ELK4 (ETS transcription factor ELK4)
- ELOC (elongin C)
- G6PC2 (glucose-6-phosphatase catalytic subunit 2)
- GPRASP3 (G protein-coupled receptor associated sorting protein family member 3)
- HOXB8 (homeobox B8)
- IL16 (interleukin 16)
- INTS9 (integrator complex subunit 9)
- ITGA2 (integrin subunit alpha 2)
- KNG1 (kininogen 1)
- LARP1 (La ribonucleoprotein 1, translational regulator)
- NPAS2 (neuronal PAS domain protein 2)
- NRSN2 (neurensin 2)
- PLEKHH3 (pleckstrin homology, MyTH4 and FERM domain containing H3)
- PPIB (peptidylprolyl isomerase B)
- PPP1R14B (protein phosphatase 1 regulatory inhibitor subunit 14B)
- PPP1R26 (protein phosphatase 1 regulatory subunit 26)
- PRPF18 (pre-mRNA processing factor 18)
- RAB31 (RAB31, member RAS oncogene family)
- TBC1D9 (TBC1 domain family member 9)

Gene list: CPC008 MCF7 6H-ncgc00242340-01-10.0
